Set: CPC006 SW948 6H-BRD-K31342827-12.12
Species: Homo sapiens
Database: Enrichr library LINCS L1000 Chem Pert
Set type: genes differentially expressed after treatment with a drug or compound
Resource: https://clue.io/

Up-regulated or higher (41):
CADM4, PPIA, ITCH, MAGI1, DHTKD1, PYY, NPHS1, PPP1R17, CDX1, PGGT1B, CEP164, KCND3, PLCE1, HAVCR1, PDE4DIP, MTMR7, TGFB1, OR7A5, ZNF83, FAM131B, COG2, IDH3A, DNAJB12, MEAK7, INHBE,
PRPF18, PPFIBP2, CLTB, LLPH, USP29, CDK13, DECR2, BFSP2, ADH5, EDA, ZNF821, DNAJC24, GM2A, PTGDR, ARHGEF7, NOTCH1

Down-regulated or lower (55):
- CLN5 (CLN5 lysosomal BMP synthase)
- SMNDC1 (survival motor neuron domain containing 1)
- ERVMER34-1 (endogenous retrovirus group MER34 member 1, envelope)
- EML3 (EMAP like 3)
- ARID1A (AT-rich interaction domain 1A)
- ZNHIT1 (zinc finger HIT-type containing 1)
- ZYX (zyxin)
- RPL18 (ribosomal protein L18)
- ARHGAP35 (Rho GTPase activating protein 35)
- PPP1R14B (protein phosphatase 1 regulatory inhibitor subunit 14B)
- GSTZ1 (glutathione S-transferase zeta 1)
- EN1 (engrailed homeobox 1)
- OR2W1 (olfactory receptor family 2 subfamily W member 1)
- PKLR (pyruvate kinase L/R)
- ERBB3 (erb-b2 receptor tyrosine kinase 3)
- NRG1 (neuregulin 1)
- CENPE (centromere protein E)
- ICAM3 (intercellular adhesion molecule 3)
- SOX11 (SRY-box transcription factor 11)
- NPC1 (NPC intracellular cholesterol transporter 1)
- ADGRB3 (adhesion G protein-coupled receptor B3)
- PLXND1 (plexin D1)
- ZNF93 (zinc finger protein 93)
- AICDA (activation induced cytidine deaminase)
- RPA1 (replication protein A1)
- REEP4 (receptor accessory protein 4)
- ITSN1 (intersectin 1)
- ZNF839 (zinc finger protein 839)
- COPS8 (COP9 signalosome subunit 8)
- ZSCAN12 (zinc finger and SCAN domain containing 12)
- TWF2 (twinfilin actin binding protein 2)
- ATP7A (ATPase copper transporting alpha)
- ZSCAN16 (zinc finger and SCAN domain containing 16)
- API5 (apoptosis inhibitor 5)
- CACNB1 (calcium voltage-gated channel auxiliary subunit beta 1)
- CCDC144A (coiled-coil domain containing 144A)
- NR4A3 (nuclear receptor subfamily 4 group A member 3)
- DAG1 (dystroglycan 1)
- MELK (maternal embryonic leucine zipper kinase)
- ZZEF1 (zinc finger ZZ-type and EF-hand domain containing 1)
- ARPP19 (cAMP regulated phosphoprotein 19)
- GBE1 (1,4-alpha-glucan branching enzyme 1)
- CUL9 (cullin 9)
- FBP2 (fructose-bisphosphatase 2)
- RREB1 (ras responsive element binding protein 1)
- AK2 (adenylate kinase 2)
- DYNC1LI2 (dynein cytoplasmic 1 light intermediate chain 2)
- CCL5 (C-C motif chemokine ligand 5)
- ARHGAP33 (Rho GTPase activating protein 33)
- NRP2 (neuropilin 2)
- NPEPL1 (aminopeptidase like 1)
- BMP3 (bone morphogenetic protein 3)
- ILK (integrin linked kinase)
- ZRSR2 (zinc finger CCCH-type, RNA binding motif and serine/arginine rich 2)
- ZNRF4 (zinc and ring finger 4)
